Set: CRCGN008_HEPG2_24H:F13
Species: Homo sapiens
Database: Harmonizome dataset Carcinogenome Chemical Perturbation Carcinogenicity Signatures
Description: dehydroisoandosterone 40.0 um perturbation at 24 h in HEPG2 (Carcinogenome)
Set type: small molecule perturbation
Association: gene-small molecule perturbation associations by differential expression of gene following small molecule perturbation
Measurement: gene expression by L1000 assay

Increased expression (44):
MLLT11 CHMP6 CHN1 MYLK GSTZ1 HERC6 VAV3 RFNG GFOD1 HLA-DRA CDPF1 GPER1 CYCS ELOVL6 EZH2 APBB2 DCUN1D4 CEBPD TBC1D31 H2BC12 TBP TSPAN6 SCRN1 PKN1 LPAR2
GDPD5 CHEK2 ZNF589 AXIN1 ALDOC MAP3K20 TRIB3 APP THOP1 GNA15 METTL8 CRYBG1 UGDH SMYD5 CCL4 ARAP2 CCL3L3 PAF1 EEF2KMT

Decreased expression (43):
HSD17B11, ST6GALNAC2, HERPUD1, GOLT1B, DHRS7, ITFG1, HLA-DMA, FASTKD5, PLEKHJ1, MAPK13, CCNB1, TARBP1, ZMIZ1, OXA1L, DNMT1, ZW10, CDK1, ILK, S100A4, ATP6V1D, FHL2, CDC25B, CLIC4, IER3, CASP7,
MAP7, DHX38, FBXL12, ATP6V0B, MCOLN3, INPPL1, ETS1, DNAJB6, IPO8, LYRM1, TUBA4B, CHD9NB, ANKRD6, PRR7, GSTO1, SNCA, APOD, AURKB
